# CPC006 JHUEM2 6H-emetine dihydrochloride hydrate (74)-0.63

Organism: Homo sapiens
Source: Enrichr library LINCS L1000 Chem Pert
Set type: genes differentially expressed after treatment with a drug or compound
Resource: https://clue.io/

Up-regulated or higher (88):
- CXCR4 (C-X-C motif chemokine receptor 4)
- TLCD3A (TLC domain containing 3A)
- TAF1A (TATA-box binding protein associated factor, RNA polymerase I subunit A)
- CASP3 (caspase 3)
- GABRB3 (gamma-aminobutyric acid type A receptor subunit beta3)
- TCOF1 (treacle ribosome biogenesis factor 1)
- ZWILCH (zwilch kinetochore protein)
- CACNG5 (calcium voltage-gated channel auxiliary subunit gamma 5)
- CYTH1 (cytohesin 1)
- DKK3 (dickkopf Wnt signaling pathway inhibitor 3)
- EXOSC7 (exosome component 7)
- FGA (fibrinogen alpha chain)
- ARIH1 (ariadne RBR E3 ubiquitin protein ligase 1)
- HFE (homeostatic iron regulator)
- PLCB3 (phospholipase C beta 3)
- ADAMTS7 (ADAM metallopeptidase with thrombospondin type 1 motif 7)
- ABCD3 (ATP binding cassette subfamily D member 3)
- KLC2 (kinesin light chain 2)
- PPP2R5D (protein phosphatase 2 regulatory subunit B'delta)
- TAF7L (TATA-box binding protein associated factor 7 like)
- CEP76 (centrosomal protein 76)
- JPT2 (Jupiter microtubule associated homolog 2)
- ARIH2 (ariadne RBR E3 ubiquitin protein ligase 2)
- RAB31 (RAB31, member RAS oncogene family)
- PHGDH (phosphoglycerate dehydrogenase)
- NPHP4 (nephrocystin 4)
- PRCP (prolylcarboxypeptidase)
- XPNPEP2 (X-prolyl aminopeptidase 2)
- PWP1 (PWP1 homolog, endonuclein)
- KLK13 (kallikrein related peptidase 13)
- CD4 (CD4 molecule)
- ZNF395 (zinc finger protein 395)
- HEMK1 (HemK methyltransferase 1, mitochondrial release factors N(5)-glutamine)
- NRP2 (neuropilin 2)
- FGF5 (fibroblast growth factor 5)
- KXD1 (KxDL motif containing 1)
- ZXDC (ZXD family zinc finger C)
- ASMT (acetylserotonin O-methyltransferase)
- BAG3 (BAG cochaperone 3)
- ZXDB (zinc finger X-linked duplicated B)
- RAB11FIP2 (RAB11 family interacting protein 2)
- DDX28 (DEAD-box helicase 28)
- AQP1 (aquaporin 1 (Colton blood group))
- CYB561 (cytochrome b561)
- XPO7 (exportin 7)
- KSR1 (kinase suppressor of ras 1)
- PSMD10 (proteasome 26S subunit, non-ATPase 10)
- CENPS (centromere protein S)
- ZWINT (ZW10 interacting kinetochore protein)
- COPZ2 (coat protein complex I subunit zeta 2)
- ZSCAN5A (zinc finger and SCAN domain containing 5A)
- CCDC59 (coiled-coil domain containing 59)
- RFC2 (replication factor C subunit 2)
- F7 (coagulation factor VII)
- DGCR11 (DiGeorge syndrome critical region gene 11)
- HAUS5 (HAUS augmin like complex subunit 5)
- ZSWIM1 (zinc finger SWIM-type containing 1)
- C6orf62 (chromosome 6 open reading frame 62)
- UBQLN2 (ubiquilin 2)
- ADRA2B (adrenoceptor alpha 2B)
- HOMER2 (homer scaffold protein 2)
- AASS (aminoadipate-semialdehyde synthase)
- IVNS1ABP (influenza virus NS1A binding protein)
- ZNF821 (zinc finger protein 821)
- CCL25 (C-C motif chemokine ligand 25)
- BTK (Bruton tyrosine kinase)
- LRPAP1 (LDL receptor related protein associated protein 1)
- AGTR1 (angiotensin II receptor type 1)
- CTRL (chymotrypsin like)
- CALU (calumenin)
- TP53I11 (tumor protein p53 inducible protein 11)
- CCNB1 (cyclin B1)
- GUF1 (GTP binding elongation factor GUF1)
- RAD50 (RAD50 double strand break repair protein)
- EIF5A (eukaryotic translation initiation factor 5A)
- CXCR5 (C-X-C motif chemokine receptor 5)
- NOX4 (NADPH oxidase 4)
- AMDHD2 (amidohydrolase domain containing 2)
- C11orf71 (chromosome 11 open reading frame 71)
- COQ8A (coenzyme Q8A)
- NALF2 (NALCN channel auxiliary factor 2)
- SLC19A4P (solute carrier family 19 member 4, pseudogene)
- EIF1AX (eukaryotic translation initiation factor 1A X-linked)
- GET3 (guided entry of tail-anchored proteins factor 3, ATPase)
- CHD8 (chromodomain helicase DNA binding protein 8)
- ELAC2 (elaC ribonuclease Z 2)
- CAT (catalase)
- CACNG4 (calcium voltage-gated channel auxiliary subunit gamma 4)

Down-regulated or lower (110):
EHD1, APOE, IKBKB, ACAA2, ATF7IP, ACSBG1, KCNK7, CIAPIN1, ATG4B, ADAP1, COLGALT2, PUF60, EML3, AMZ2, B4GALT7, AHNAK, KLF3-AS1, CRY2, IFI44L, AQP1, AP2S1, CD74, CENPM, XK, LHCGR,
ALDOA, SUGCT, CUL5, H2BC8, TMEM267, COPB2, IFT81, CENPC, FHL1, FAHD2A, CDC42SE1, ZNF512B, FOXM1, CLOCK, CHST5, ARHGEF6, FRZB, JMJD7, BIRC5, PTPRA, CASP1, TMEM258, MLN, ITGA2B, KCNJ12,
BRD3OS, CRK, LOC145678, APBA1, CD164, PTK2, ASB8, PECR, CNOT8, ADAMTS2, FAM135A, ADO, FLAD1, CD163, FAM182B, CPD, LIG3, RAI14, ELAVL4, EID1, LRTM1, INF2, CPNE6, CCL8, MCOLN1,
ATP8B2, LIMK2, APRT, COPE, CLEC1B, DLK2, IGHM, ATP2A3, HFE, C14orf93, DBR1, CPSF7, TRIM2, OLFML2B, CNOT3, AAGAB, CCL18, PHC1, CORO1A, MARS1, TGFB2, CCL22, COPZ1, ZNF586, APMAP,
BABAM2, ATP6V0A1, ING1, CCL17, RPL39L, CRISP3, ABCF3, PDLIM1, GFRA3, PYY
